BRD-A46747628_-666_A375_6.0_h_10.0_um
Homo sapiens, Harmonizome dataset LINCS L1000 CMAP Signatures of Differentially Expressed Genes for Small Molecules

Set type: small molecule perturbation
Association: gene-small molecule associations by differential expression of gene following small molecule perturbation
Measurement: gene expression by L1000 assay

Increased expression (102):
- RGS2 (regulator of G protein signaling 2)
- TSC22D2 (TSC22 domain family member 2)
- DDIT3 (DNA damage inducible transcript 3)
- KDM5B (lysine demethylase 5B)
- FHL1 (four and a half LIM domains 1)
- NUP58 (nucleoporin 58)
- LAMP5 (lysosome associated membrane protein 5)
- EIF4A1 (eukaryotic translation initiation factor 4A1)
- FOSB (FosB proto-oncogene, AP-1 transcription factor subunit)
- GADD45A (growth arrest and DNA damage inducible alpha)
- OGA (O-GlcNAcase)
- ZNF331 (zinc finger protein 331)
- ZNF430 (zinc finger protein 430)
- CXCL9 (C-X-C motif chemokine ligand 9)
- EGR1 (early growth response 1)
- KLF2 (KLF transcription factor 2)
- MCL1 (MCL1 apoptosis regulator, BCL2 family member)
- TCF7L2 (transcription factor 7 like 2)
- THY1 (Thy-1 cell surface antigen)
- RABGGTB (Rab geranylgeranyltransferase subunit beta)
- NDRG1 (N-myc downstream regulated 1)
- GADD45B (growth arrest and DNA damage inducible beta)
- TAF1D (TATA-box binding protein associated factor, RNA polymerase I subunit D)
- RUBCNL (rubicon like autophagy enhancer)
- AKAP8L (A-kinase anchoring protein 8 like)
- CHST15 (carbohydrate sulfotransferase 15)
- MT1F (metallothionein 1F)
- CCN1 (cellular communication network factor 1)
- GBP1 (guanylate binding protein 1)
- PFKFB3 (6-phosphofructo-2-kinase/fructose-2,6-biphosphatase 3)
- SAMD4A (sterile alpha motif domain containing 4A)
- PTBP2 (polypyrimidine tract binding protein 2)
- JUN (Jun proto-oncogene, AP-1 transcription factor subunit)
- MPO (myeloperoxidase)
- TIPARP (TCDD inducible poly(ADP-ribose) polymerase)
- EIF1AX (eukaryotic translation initiation factor 1A X-linked)
- CCN2 (cellular communication network factor 2)
- NR4A2 (nuclear receptor subfamily 4 group A member 2)
- ARPP19 (cAMP regulated phosphoprotein 19)
- CCNL1 (cyclin L1)
- HBEGF (heparin binding EGF like growth factor)
- NR4A1 (nuclear receptor subfamily 4 group A member 1)
- DLC1 (DLC1 Rho GTPase activating protein)
- MAN1A1 (mannosidase alpha class 1A member 1)
- EMP1 (epithelial membrane protein 1)
- XIST (X inactive specific transcript)
- BTG2 (BTG anti-proliferation factor 2)
- MAFF (MAF bZIP transcription factor F)
- KLF7 (KLF transcription factor 7)
- SERPINA5 (serpin family A member 5)
- RPL10 (ribosomal protein L10)
- NR4A3 (nuclear receptor subfamily 4 group A member 3)
- RGS13 (regulator of G protein signaling 13)
- THBS1 (thrombospondin 1)
- EGR3 (early growth response 3)
- GSTM3 (glutathione S-transferase mu 3)
- NPIPB3 (nuclear pore complex interacting protein family member B3)
- IGFBP5 (insulin like growth factor binding protein 5)
- PCK1 (phosphoenolpyruvate carboxykinase 1)
- KLF6 (KLF transcription factor 6)
- ARHGAP29 (Rho GTPase activating protein 29)
- AKAP9 (A-kinase anchoring protein 9)
- CILP (cartilage intermediate layer protein)
- DUSP1 (dual specificity phosphatase 1)
- DKK3 (dickkopf Wnt signaling pathway inhibitor 3)
- EGR2 (early growth response 2)
- ATF3 (activating transcription factor 3)
- MMP9 (matrix metallopeptidase 9)
- MXRA5 (matrix remodeling associated 5)
- LRRC15 (leucine rich repeat containing 15)
- KDM3A (lysine demethylase 3A)
- ZSCAN18 (zinc finger and SCAN domain containing 18)
- ZNF91 (zinc finger protein 91)
- SRRM2 (serine/arginine repetitive matrix 2)
- 1060P11.3
- JUNB (JunB proto-oncogene, AP-1 transcription factor subunit)
- NFKBIA (NFKB inhibitor alpha)
- RLF (RLF zinc finger)
- COL11A1 (collagen type XI alpha 1 chain)
- ATP6V1D (ATPase H+ transporting V1 subunit D)
- SPAG9 (sperm associated antigen 9)
- CAP2 (cyclase associated actin cytoskeleton regulatory protein 2)
- ZBED2 (zinc finger BED-type containing 2)
- KDM6B (lysine demethylase 6B)
- MT1G (metallothionein 1G)
- PCP4 (Purkinje cell protein 4)
- ADM (adrenomedullin)
- SMAD3 (SMAD family member 3)
- MT1E (metallothionein 1E)
- VEGFA (vascular endothelial growth factor A)
- PPP1R15A (protein phosphatase 1 regulatory subunit 15A)
- EIF5A (eukaryotic translation initiation factor 5A)
- CHI3L1 (chitinase 3 like 1)
- AEBP1 (AE binding protein 1)
- ZNF586 (zinc finger protein 586)
- SULF1 (sulfatase 1)
- SRSF10 (serine and arginine rich splicing factor 10)
- TUFT1 (tuftelin 1)
- UFM1 (ubiquitin fold modifier 1)
- RGS16 (regulator of G protein signaling 16)
- IER2 (immediate early response 2)
- FOS (Fos proto-oncogene, AP-1 transcription factor subunit)

Decreased expression (81):
ADGRG2, ADO, AKR1B1, AKR1B10, ALDH3A1, ANKRD10, ANXA4, APOBEC3B, ARPC1B, ATMIN, ATP5PD, BIN1, C1GALT1C1, C6orf62, CADPS2, CBR1, CBR3, CCNA2, CCNF, CEMIP2, CENPA, CLCN3, COL6A1, CSTF2T, CXCL5,
DCLK1, DDIT4, DUSP4, FABP5, FANCF, G6PD, GAS2, GDF15, GLRX, H2AX, HMGA2, HOXA10, HOXA5, HPGD, HSPA1A, HSPA8, IDH1, IFNGR1, INPP1, JADE2, KCTD12, KEAP1, LCMT2, LGALS1, LGALS3BP,
LIMCH1, MAGED1, MCAM, NNMT, NRN1, NUP62, PIP, PIR, PLK1, PMP22, PPARG, PRPF4, PSCA, PTPRN2, RPS4Y1, RRS1, SLC16A3, SPTSSA, SRPX, TALDO1, TCN1, TM4SF1, TMX4, TRAPPC4, TRIP6,
TSPAN8, TUBB, TUBG1, TXNDC9, VCAN, WNT5A
